Organism: Homo sapiens
Source: Harmonizome dataset Tahoe Therapeutics Tahoe 100M Perturbation Atlas
Set type: drug perturbation
Association: gene-drug perturbation associations by differential expression of gene following drug perturbation
Measurement: gene expression by RNA-seq

Increased expression (100):
ZSWIM6 INTS6 ARIH1 HNRNPA2B1 SLCO1B3-SLCO1B7 CATSPERB PPP3CA FAT1 IMMP2L HNRNPH1 CTBP2 SPINK13 PTPRK SLC12A2 SP100 PTPRG ARHGAP26 MYO1E EXT1 NEDD4L PDE4D SFPQ PTPRB NABP1 PDLIM5
RCC1 PIK3R3 MARCHF3 GLS2 ATP2B1 MBNL1 APLP2 ABTB2 HSP90AA1 CRIM1 LRRC23 RIMKLB CCNYL1 RAD51B TBC1D8 CEMIP2 LRBA EXOC4 SLC38A2 HNRNPC AEBP2 LOC105378220 CEMIP MSH4 POTEF
LGALS12 MYOF EIF4G2 ZC3HAV1 WWOX LRPPRC UBAP2 CNOT1 ARL15 NCAPG2 PLEKHA6 DST PEAK1 TRAPPC9 HERC4 GAREM1 PLSCR1 SUMF1 RERE ERC1 OGDH FHIT PCBP2 MAD1L1 PARD3B
HUWE1 RABGAP1L HOMER1 RPL3 TRIM69 EFNA5 YLPM1 KDM4C EFNB2 SUCLA2 ADIPOR2 SPTAN1 TRIO SMYD3 TIAM2 PPP1R13B HIVEP2 SHB RUNX1 WDR27 PRKCE RIGI VPS13B OXSR1 MX1

Decreased expression (100):
- TPT1 (tumor protein, translationally-controlled 1)
- HSP90B1 (heat shock protein 90 beta family member 1)
- RPLP1 (ribosomal protein lateral stalk subunit P1)
- RPS6 (ribosomal protein S6)
- HSPA5 (heat shock protein family A (Hsp70) member 5)
- GPRC5A (G protein-coupled receptor class C group 5 member A)
- PTPRR (protein tyrosine phosphatase receptor type R)
- GAPDH (glyceraldehyde-3-phosphate dehydrogenase)
- RPS8 (ribosomal protein S8)
- RPL34 (ribosomal protein L34)
- RPLP0 (ribosomal protein lateral stalk subunit P0)
- GOLGA4 (golgin A4)
- TMSB10 (thymosin beta 10)
- EPS8 (EGFR pathway substrate 8, signaling adaptor)
- PTMA (prothymosin alpha)
- PABPC1 (poly(A) binding protein cytoplasmic 1)
- RPL35A (ribosomal protein L35a)
- CANX (calnexin)
- ERO1A (endoplasmic reticulum oxidoreductase 1 alpha)
- RPS19 (ribosomal protein S19)
- GFPT1 (glutamine--fructose-6-phosphate transaminase 1)
- RPL12 (ribosomal protein L12)
- CALB1 (calbindin 1)
- RPL19 (ribosomal protein L19)
- RRBP1 (ribosome binding protein 1)
- CD55 (CD55 molecule (Cromer blood group))
- ITGA2 (integrin subunit alpha 2)
- EZR (ezrin)
- RPL26 (ribosomal protein L26)
- RPS6KA5 (ribosomal protein S6 kinase A5)
- RPS13 (ribosomal protein S13)
- RPL4 (ribosomal protein L4)
- PDIA3 (protein disulfide isomerase family A member 3)
- RACK1 (receptor for activated C kinase 1)
- RPS24 (ribosomal protein S24)
- ESYT2 (extended synaptotagmin 2)
- CALU (calumenin)
- RPL37 (ribosomal protein L37)
- SERPINB5 (serpin family B member 5)
- DSG2 (desmoglein 2)
- TSPAN8 (tetraspanin 8)
- KCNK1 (potassium two pore domain channel subfamily K member 1)
- LGR5 (leucine rich repeat containing G protein-coupled receptor 5)
- RPS25 (ribosomal protein S25)
- FLNB (filamin B)
- YWHAZ (tyrosine 3-monooxygenase/tryptophan 5-monooxygenase activation protein zeta)
- ITPRID2 (ITPR interacting domain containing 2)
- RPS27A (ribosomal protein S27a)
- RPL37A (ribosomal protein L37a)
- CEACAM5 (CEA cell adhesion molecule 5)
- PLAC8 (placenta associated 8)
- HDLBP (high density lipoprotein binding protein)
- SEC31A (SEC31 homolog A, COPII component)
- KRT18 (keratin 18)
- EIF1 (eukaryotic translation initiation factor 1)
- TAX1BP1 (Tax1 binding protein 1)
- HLA-B (major histocompatibility complex, class I, B)
- RPL32 (ribosomal protein L32)
- RPL31 (ribosomal protein L31)
- RPS3 (ribosomal protein S3)
- RPLP2 (ribosomal protein lateral stalk subunit P2)
- GARS1 (glycyl-tRNA synthetase 1)
- RPS16 (ribosomal protein S16)
- RPL27A (ribosomal protein L27a)
- ACTG1 (actin gamma 1)
- LDHA (lactate dehydrogenase A)
- AGR2 (anterior gradient 2, protein disulphide isomerase family member)
- RPL8 (ribosomal protein L8)
- F3 (coagulation factor III, tissue factor)
- FOXO1 (forkhead box O1)
- RPS21 (ribosomal protein S21)
- RPS14 (ribosomal protein S14)
- RPS27 (ribosomal protein S27)
- AKAP9 (A-kinase anchoring protein 9)
- CD2AP (CD2 associated protein)
- MDM2 (MDM2 proto-oncogene)
- RPL11 (ribosomal protein L11)
- RPS12 (ribosomal protein S12)
- RPS29 (ribosomal protein S29)
- TTC3 (tetratricopeptide repeat domain 3)
- BACE2 (beta-secretase 2)
- RPS23 (ribosomal protein S23)
- ARHGAP5 (Rho GTPase activating protein 5)
- PGK1 (phosphoglycerate kinase 1)
- GCC2 (GRIP and coiled-coil domain containing 2)
- RPL13A (ribosomal protein L13a)
- CLINT1 (clathrin interactor 1)
- TPM4 (tropomyosin 4)
- TAF1D (TATA-box binding protein associated factor, RNA polymerase I subunit D)
- KLF5 (KLF transcription factor 5)
- IQGAP1 (IQ motif containing GTPase activating protein 1)
- SCAF11 (SR-related CTD associated factor 11)
- S100A6 (S100 calcium binding protein A6)
- RAB1A (RAB1A, member RAS oncogene family)
- RPL38 (ribosomal protein L38)
- LOC112694756 (uncharaterized LOC112694756)
- P4HA1 (prolyl 4-hydroxylase subunit alpha 1)
- SEMA4B (semaphorin 4B)
- RPL36 (ribosomal protein L36)
- GNAS (GNAS complex locus)

Gene list: Balsalazide (sodium hydrate)_LoVo
Balsalazide (sodium hydrate) perturbation in LoVo cell line (Tahoe Therapeutics)
